Set: Rb Immunity Downregulating Pd-L1 GSE109724 1
Species: Homo sapiens
Database: Enrichr library RNAseq Automatic GEO Signatures Human
Study: GSE109724
Set type: genes differentially expressed between conditions of a GEO RNA-seq study

Up-regulated or higher (250):
AC006486.9 ACSBG1 ACTRT3 ADAMTS1 ADGRL3 AGAP5 AGAP6 AHRR ALOXE3 ARC ARRDC4 ATF3 AVIL BAG3 BAGE2 BCL6 BDNF BHLHE40 BMP2 BRAP C1orf162 CABLES1 CASS4 CCL20 CCN2
CD22 CD274 CD83 CDKN1A CFAP54 CHKA CIART CILP CITED2 CLDN1 CLDN14 CLDN15 CSF1 CSRNP1 CWC25 CXCL2 CXCL3 CXCL8 CYP1A1 CYSLTR1 DDX5 DHRS2 DIO3 DKK1 DLX2
DNAH12 DNAH17 DNAJA1 DNAJB1 DUSP1 DYRK3 EDN1 EGFL6 EGR1 EGR2 EIF5 ENAM ENO3 EPB41L3 EPC1 EPHA4 ETS2 FAM110B FAM222A FASTKD5 FBLN2 FCAMR FCGR1A FERRY3 FLCN
FOS FOSB GADD45A GATA6 GCC1 GCNA GEM GPR176 GRIN1 GSPT2 H2BC18 H2BC6 H3C14 H3C15 H3C6 H4C16 H4C8 HELQ HES1 HLA-DQA1 HLF HSPA1A HSPA1B HSPA6 HSPBAP1
HSPH1 ICAM1 ID2 ID3 IFIT2 IL24 IL33R IL6 ING3 IQCN IRGM JAM2 JUN JUNB KCNJ2 KCNN2 KIAA2012 KLF10 KLHL21 KMO LEKR1 LINC00680 LPAR6 LPXN LRCH3
LRRC37A3 LSG1 LST1 LTB MAFF MAGEA3 MAGEA6 MAX MMP13 MOCS3 MRNIP NCOA5 NECAB1 NFKB1 NFKBIA NOCT NOVA1 NPIPB9 NPTX1 NR1D1 NR4A2 NR4A3 NTNG2 NUAK2 NUTM2B
NUTM2D NXF1 NXF3 OASL OOSP1 OR2W3 OR7E19P PABIR1 PARP15 PCF11 PDE4B PER1 PEX12 PIK3R5 PLA2G4C PLD6 PPP1R10 PPP1R15A QRICH2 RELN RIPK1 RND3 ROBO4 RP1-34B20.21 RP11-10O17.1
RP11-113K21.3 RP11-308D16.2 RP11-96C23.11 RSAD2 RSPO3 SAFB2 SCG2 SFPQ SLC12A7 SLC25A25 SLC3A2 SLC43A2 SLC9A8 SLU7 SNAI2 SNAPC1 SOST SOX30 SQSTM1 SRSF6 STC2 TIGD6 TINCR TMEM156 TMEM217
TMEM255A TMEM80 TNFAIP6 TP53 TPH2 TRAF1 TRIM26 TSPAN8 TSPYL2 TUFT1 TXNIP UBASH3A USP36 UTP14A VXN WASHC2A WTAP YTHDC1 ZC3H11D ZEB2 ZFHX2 ZKSCAN2 ZNF155 ZNF202 ZNF211
ZNF222 ZNF225 ZNF256 ZNF324 ZNF331 ZNF35 ZNF416 ZNF425 ZNF44 ZNF442 ZNF473 ZNF554 ZNF555 ZNF557 ZNF596 ZNF671 ZNF725P ZNF75A ZNF773 ZNF79 ZNF844 ZSCAN12P1 ZSCAN18 ZSCAN22 ZSWIM3

Down-regulated or lower (250):
ABCA2, ABTB3, ACSM3, ADAM8, ADORA1, ALPK3, ANPEP, AP2A1, APMAP, APOBEC3B, APOBEC3C, ARHGEF10L, ARPC5, ARTN, ASIC1, BARX2, BUB1, C1orf21, C3, CADM1, CAPS, CASP14, CASTOR1, CAT, CAV2,
CCNB2, CD44, CD82, CD9, CDCA3, CDH3, CDK1, CENPA, CHID1, CHST6, CLDN4, COL13A1, COPG2, CORO2A, CRYBG2, CTDSPL, CXCL5, CXCL6, CYB5R2, CYFIP2, DDIT4, DENND3, DEPP1, DGKA, DHCR24,
DHRS1, DLG3, DLGAP5, DMBX1, DNAJB5, DNASE1L1, DYSF, ECE1, EFEMP1, EHBP1L1, ENTPD2, EPB41L1, EPGN, EXT2, FAM114A1, FAM20C, FGFBP1, FMNL1, GALNT12, GALNT6, GJB2, GM2A, GNAZ, GPR173, GPR4,
GPR68, GPSM2, GSDME, H6PD, HADH, HIBADH, HILPDA, HMGB2, IDH2, IGFBP2, IGSF8, IGSF9, IL1B, IMPDH1, INHBB, ITGA3, ITGA5, JAK3, KDELR3, KIF20A, KIF2C, KIFC1, L1CAM, LAMA5, LARGE2,
LDHA, LDHD, LGALS3BP, LMNB1, LOXL1, LOXL2, LRP10, LRP5, LXN, MALL, MAP4K2, MATN2, MB, MEGF6, MGLL, MILR1, MMP1, MMP14, MRPS27, MXD3, MYEOV, MYO18A, MYO1C, MYRF, MYZAP,
NBEAL2, NCAPD2, NDE1, NDRG1, NECTIN4, NEURL1B, NFE2L3, NHSL3, NIPSNAP2, NOX5, NPAS2, NREP, NUF2, NUSAP1, OLFML3, PACSIN1, PANK4, PAQR5, PBK, PBXIP1, PDGFB, PDIA5, PECAM1, PFKP, PGAM1,
PIF1, PIMREG, PLAT, PLAU, PLCD1, PLCG1, PLD2, PLEKHG6, PLXNB3, PLXND1, PPARG, PPP1R26, PREX1, PROCR, PROM2, PRR5L, PSRC1, PTGES, PTK2B, PTPRA, PTPRF, PTPRU, RAB3D, RAB43, RAB6B,
RAC2, RAD54L, RFTN1, RGS3, RGS9, RIMS3, RRM2, RTN4RL2, RUMY1, RUMY2, RUMY4, S100A8, SAA1, SAA2, SACK1A, SCNN1G, SDC3, SELENON, SEMA4B, SEMA7A, SERPINB3, SERPINB7, SFXN3, SH3PXD2A, SHPK,
SIRPB1, SIRPB2, SLC25A23, SLC43A3, SLCO4A1, SMIM3, SORD, SORD2P, SPAG5, SRPX, SRPX2, SRSF4, ST14, ST6GAL1, STMN1, STRA6, SULF2, SULT2B1, SUN2, SUSD3, TBC1D1, TCF19, TEAD2, TESMIN, TFB1M,
TGFBI, TGM2, THBD, TIMP2, TIPE1, TM4SF1, TMED4, TMEM45B, TMEM52, TNC, TP53I11, TPX2, TRAPPC9, TRERF1, TRIM34, TSPAN18, TTC39A, TTC9, TTYH3, TUBA1B, TUBB, UBE2R2, WDTC1, WNK4, WNT7A
